CPC013 SKB 24H-BRD-K64525051-10.0
Homo sapiens, Enrichr library LINCS L1000 Chem Pert

Set type: genes differentially expressed after treatment with a drug or compound
Resource: https://clue.io/

Up-regulated or higher (71):
- ACOX1 (acyl-CoA oxidase 1)
- BGN (biglycan)
- ADCK2 (aarF domain containing kinase 2)
- NPEPL1 (aminopeptidase like 1)
- PTPRF (protein tyrosine phosphatase receptor type F)
- SOX11 (SRY-box transcription factor 11)
- BBX (BBX high mobility group box domain containing)
- GDI2 (GDP dissociation inhibitor 2)
- PRY (PTPN13 like Y-linked)
- NOP14-AS1 (NOP14 antisense RNA 1)
- BTC (betacellulin)
- FASTKD1 (FASTK mitochondrial RNA regulator 1)
- APOOL (apolipoprotein O like)
- AVIL (advillin)
- ALDH1A3 (aldehyde dehydrogenase 1 family member A3)
- PTK2B (protein tyrosine kinase 2 beta)
- APOE (apolipoprotein E)
- DNASE1L2 (deoxyribonuclease 1 like 2)
- ABHD2 (abhydrolase domain containing 2, acylglycerol lipase)
- PRRC2C (proline rich coiled-coil 2C)
- CIB2 (calcium and integrin binding family member 2)
- BABAM2 (BRISC and BRCA1 A complex member 2)
- IL16 (interleukin 16)
- REEP4 (receptor accessory protein 4)
- DPT (dermatopontin)
- CDK13 (cyclin dependent kinase 13)
- ASF1B (anti-silencing function 1B histone chaperone)
- RAB11B (RAB11B, member RAS oncogene family)
- CLN3 (CLN3 lysosomal/endosomal transmembrane protein, battenin)
- CD55 (CD55 molecule (Cromer blood group))
- AKR1C1 (aldo-keto reductase family 1 member C1)
- AHNAK (AHNAK nucleoprotein)
- ART3 (ADP-ribosyltransferase 3 (inactive))
- SLC22A1 (solute carrier family 22 member 1)
- KAT7 (lysine acetyltransferase 7)
- TMEM50A (transmembrane protein 50A)
- RPL18 (ribosomal protein L18)
- HIRA (histone cell cycle regulator)
- DDX23 (DEAD-box helicase 23)
- ATXN2L (ataxin 2 like)
- AOX1 (aldehyde oxidase 1)
- SLC3A2 (solute carrier family 3 member 2)
- APRT (adenine phosphoribosyltransferase)
- HCG4B (HLA complex group 4B)
- PLXNA1 (plexin A1)
- FGFR2 (fibroblast growth factor receptor 2)
- GNL3L (G protein nucleolar 3 like)
- CYP51A1 (cytochrome P450 family 51 subfamily A member 1)
- CASC3 (CASC3 exon junction complex subunit)
- LOXL1 (lysyl oxidase like 1)
- PKLR (pyruvate kinase L/R)
- CHIC2 (cysteine rich hydrophobic domain 2)
- SSTR3 (somatostatin receptor 3)
- AOAH (acyloxyacyl hydrolase)
- PSMA7 (proteasome 20S subunit alpha 7)
- CASKIN2 (CASK interacting protein 2)
- DHRS12 (dehydrogenase/reductase 12)
- SPINK2 (serine peptidase inhibitor Kazal type 2)
- DYRK2 (dual specificity tyrosine phosphorylation regulated kinase 2)
- ANGPT2 (angiopoietin 2)
- SOD2 (superoxide dismutase 2)
- AP3S2 (adaptor related protein complex 3 subunit sigma 2)
- GPATCH8 (G-patch domain containing 8)
- CACNA1I (calcium voltage-gated channel subunit alpha1 I)
- ASB6 (ankyrin repeat and SOCS box containing 6)
- BNC2 (basonuclin zinc finger protein 2)
- SIKE1 (suppressor of IKBKE 1)
- CLDN7 (claudin 7)
- CD24 (CD24 molecule)
- BBS4 (Bardet-Biedl syndrome 4)
- ERC2 (ELKS/RAB6-interacting/CAST family member 2)

Down-regulated or lower (36):
ABI2 ALDH7A1 ALPK1 CALCRL CCDC30 CCND1 CRCT1 CTSE CTTN DENND3 DHRS7 DLEC1 FERMT2 GFAP H2BC8 INF2 IQGAP1 ITCH KLHL9 LAMB1 LDLRAP1 MTCL1 NEU2 NPR2 PCBD1
PHKA1 PPFIBP2 PPIA PPIE PSG1 PTPRC RRP12 SLC27A3 TMEM106C YME1L1 ZNF395
